# UBFD1

Organism: Homo sapiens
Source: Harmonizome dataset CM4AI KOLF21J CRISPRi Gene Perturbation Atlas
Set type: gene perturbation
Association: gene-gene perturbation associations by differential expression of gene A following perturbation of gene B
Measurement: gene expression by RNA-seq

ubiquitin family domain containing 1.  (NCBI Entrez Gene Database, 56061)

Increased expression (221):
ATP13A5, CCSER1, GABRA6, DIRAS3, KCNE4, DPPA3, CX3CR1, TCP11, OC90, DLL4, ZNF560, C8orf48, KRT23, PVRIG, SIX3, CD274, CARD16, SCG2, SLC26A4, TMEM176A, FGL2, CRB1, LONRF3, S100A5, OR5A1,
RHOD, MRGPRX3, DBH, CLEC2A, ZC3H11B, GPD1, ASCL5, RAB7B, ERAP2, EPHB3, KIAA1755, HBZ, LBX2, ATOH8, BMP3, MYO1G, SP5, SPACA5, TMEM132C, FAM9B, IL37, RLBP1, COXFA4L2, GBP6, RCAN2,
PNLIPRP1, HOXC13, HEY2, SRGN, RSPH4A, ABCC11, TRIM31, GBP4, STYXL2, TMEM271, FAM237A, C17orf113, EZHIP, IHO1, CPHXL, SEPTIN12, KASH5, MSANTD5, PLAAT2, OR1C1, ASB9, HSPB6, GZMM, SCN10A, CLDN2,
TUBA3D, PCDHB10, IFIT2, PRB4, DTHD1, DESI2, C1QTNF8, C1QTNF9, BDKRB1, OR52E5, NDP, HNF1A, LTK, PNPLA1, C7orf57, INSRR, PRR18, ZNF436, LCN1, C2CD4B, SIAH3, WFDC1, AJAP1, COL6A5, PRPH,
MAPK11, TBC1D21, SAMD7, SPEF1, TPPP3, TBC1D28, PDCD1LG2, B4GALNT1, VAX2, NACA2, C2orf66, KLHL41, FTH1, WFDC9, SYNE3, HSD17B13, PKDREJ, SLC6A13, TCP11X2, HAMP, TMEM132D, FAM209A, TTC9B, GAL3ST2, ALOX15B,
SYNGR4, ACKR3, DEFB135, PDK4, OTP, DUOXA1, UQCRH, DMRTC1B, LYZL1, LRRN4, TGM4, SFTA2, C22orf31, INPP5E, TAS2R46, ITGAL, WDR18, NAT16, CARD9, AMER2, LST1, PRH2, PXT1, CSF1R, FGF16,
RERGL, FAM25A, GCM2, CLCA1, RPS25, FAM241A, ACOX2, JAKMIP2, NQO2, CBR1, THEM6, MYL12B, RPS8, RPS18, ZCCHC3, RAPGEF5, ZNF777, RGCC, CDK20, CLEC19A, TIMM9, VCX3A, BEX1, SKAP2, RPS23,
KCTD2, STUM, ESF1, SLC25A6, BACC1, GYPB, GPRC6A, TXN, FAM222B, IL6ST-DT, MT1X, EIF3K, SMDT1, YTHDF1, ATP5MG, GRK6, UBASH3B, RNF146, PHLDA2, PKDCC, RPL32, RPL41, SRM, MADCAM1, MYO1B,
RGS10, RPL30, AK1, OSTF1, ANKRD61, TRIM9, RPS15, RILPL1, EPN3, ENOPH1, EIF3G, C6orf89, GNG7, ARL14EP, C10orf143, FEZF1, PIP5K1B, THRAP3, ACTG1, RPS19, PCNX4

Decreased expression (101):
MDGA1, CHRNB2, KANSL3, CSF1, ZNF547, MAMDC4, CCDC86, GPX2, CLIC2, UBFD1, ZNF365, IFT122, IFT70B, LMBRD1, LHCGR, RHCE, EARS2, NSD1, DSP, SLC71A2, CELF5, ADAM22, TNFRSF1B, GIP, TFPI,
OR2AT4, THRSP, MS4A18, GCSAM, EYA4, VCX3B, PANO1, PNLDC1, GAD1, ACSM1, HRCT1, HPSE2, LY6L, CDH22, KLK11, CFAP276, ORM2, EFCC1, STING1, SLC7A9, RAG1, AQP3, ZNF835, PMP2, TMEM192,
CHEK1, TOM1, MYO1D, LEP, TTLL13, SSC5D, FCGR2A, UBQLN2, ARTN, LNPK, ZNF26, UBE2H, ZFP69B, STXBP2, MARCHF5, ELP3, RBP1, LAMP1, PCGF6, BRIP1, DCAF6, CHSY3, NUP214, UBXN2A, CYP2A13,
C11orf42, ENTPD2, SNAPC3, TICAM1, ADAM33, H4C13, SPTB, GAP43, HNRNPDL, F2R, CACNG8, OLFM2, SLF1, NUMA1, CPSF3, NDUFA6, DCLRE1B, OARD1, TXNIP, SCO1, BAZ2B, DDX50, CDYL, ZNF311, ZMYM2,
DOCK2
